Gene list: OXTR knockdown 96h HT29
Species: Homo sapiens
Database: Enrichr library L1000 Kinase and GPCR Perturbations
Set type: genes differentially expressed after knockdown, knockout, mutation or overexpression of the named gene
Resource: https://clue.io/

Up-regulated or higher (300):
PIN1P1 JAK2 HUWE1 PCDHA2 DKKL1 ARB2A HPS1 ZFP64 KCNB1 GRM7 TMUB2 ZNF277 GRIA3 GNAO1 KLHL18 TSC22D3 IL21 ADARB2 MKRN3 FMO6P RPL27 BTN2A3P TUBG2 VPS33A WSCD2
LINC01587 SPTBN4 ATP6AP2 COL4A4 SCARB1 ABCB9 IL5 AAMP ALDOAP2 LENEP ELOVL5 LOC100507164 SCN2B WWTR1 JAK3 CAT PCDHGA8 TTC22 MILR1 RAB33B RPL30 PCNX1 LIPA RPLP2 RALGPS1
MYH7B REM1 CDC27 SLC4A5 DLGAP2 CEP41 KIR3DX1 CTSD CLCN5 DLGAP1 TSR1 AP3B1 MED9 MED14 DHRS7 ARHGEF15 AKIRIN2-AS1 RPA4 RAP1GAP PRKN FGF23 RAB3A ZNF385D ARHGAP44 ADCK2
LATS1 AGFG2 SEMA7A MAMLD1 USP9X CCDC30 PSMB6 FAM114A2 IL4 CLIP4 ERICH1 AAK1 PTPN1 NAV3 ZNF771 MBTPS1 DYRK1A RARB RYR2 C14orf93 RFX3 TBC1D22B MCF2 GPLD1 PSORS1C1
APOBEC3F PMS2P4 TNRC6B HFE MC1R ZNF518A RPS15 ATP12A PDX1 NEUROD6 RFPL1S DNMT3L CNTNAP3B MRM1 FBXW4 FRMD4A SLC48A1 FAT1 CNTLN VPS50 RUNX1 LOC100287483 F2RL3 MAP1A GPR85
INPP4B ECH1 CIITA ADH7 CHCHD3 IFIH1 KCNAB1 MYBPC3 TNFRSF10D OR52A1 KIF3C HSF4 SIGLEC8 SCAPER YBX2 SEMA4G KCNJ5 CACNB2 KIAA0319 F2RL2 FRK TUBB6 RPS20 FRMPD4 PTDSS1
DOCK2 STK3 ATRNL1 GLRX TTLL4 MOS DAPK2 MTM1 LOC647070 RPS10 CILK1 SPIDR CDH8 ZNF135 TSPY1 IFNA6 TRBC2 EPHA1 SIRT4 FZD8 IL17A ME2 ZFP2 FLJ11292 GPR31
CADPS SLC35F6 TRIM26 PPIA NUBPL TAX1BP1 HMGA2 HLA-DOA MLLT11 RPS14 C10orf95 MYO7A CSNK2B DNAH2 LOC257152 SNX27 CC2D1A KDM4C WASL FMO4 BIN3-IT1 COX10 DYRK3 PLA2G3 DNM1
ARHGAP24 BTN2A2 PHEX ACSL6 POLL SCAND2P RPL18 GYPE HSPA12A NLK MSH3 ZNF224 SCN10A WNT3 DCBLD2 SNAPC3 GSTA1 LMAN2 DTNB GNG13 NDUFB2 ZNF208 HMGXB4 ENOX2 GPR162
FAM20B DPY19L1P1 MTMR3 PKNOX2 CNOT4 GPATCH8 PHF20L1 GPR3 TF ZNF337 RMND5B EIF1 GNAT3 CRY2 POU6F1 IBA57 PIK3C3 TAS2R4 FGF17 KLF8 RAB11FIP2 RPL19 LRRC37BP1 RPS18 XYLB
LRRC36 SYNGR1 FLJ11710 NRG2 EMC1 LIG3 TESPA1 PCDHGA11 INCENP EZH1 SLC24A1 MTNR1B PAPPA2 GATA4 EXTL1 PPIEL NUP205 TIPARP CNTFR TACR1 MAPK9 MEG3 PRKCE EPHB2 SOX4
RPS27 ADGRF1 SNX24 ARL4D PKD2L1 FAABTP MMP16 RPS29 PRDX2 AHCYL2 ERBB3 PGLYRP4 IL2 ZNF280A VAV3 PCDHA3 GCC1 SCIN DUSP8 ARMH3 FXYD7 EFR3B GREB1L TMEM212 RASGRF1

Down-regulated or lower (300):
ABCD4, ACKR2, ACTB, ADAM22, ADAM29, ADAMTS13, ADCY10, ADGRG3, AFG2B, AOC2, AP4E1, APOL5, ARMCX4, ARR3, AURKA, AZGP1P1, B4GALT2, BAIAP3, BAZ2A, BET1L, BIRC5, BMP10, BPNT1, BRAP, BRD7P3,
BRF1, BTN1A1, C14ORF56, C1orf159, CABP5, CACNA1B, CACNA1I, CAPN7, CATSPERG, CCDC134, CCN4, CCNB2, CCT8, CCZ1, CDC25C, CDC45, CDH20, CDH7, CDKL5, CDKN2A-AS1, CDT1, CEACAM3, CFAP46, CFL1, CHAT,
CHRD, CHRM5, CHRNE, CLCN1, CLDN14, CLDN16, CLDN9, CNDP2, CRACDL, CRB1, CRHR1, CRYBA4, CRYBB2, CTNNAL1, CYB5R4, CYLC2, CYP2C19, DCTD, DDAH1, DFFB, DHODH, DHX34, DNAH6, DOHH, E2F1,
ENTPD2, EXD3, FAM182B, FANCA, FBRS, FBXO22, FCN2, FFAR2, FGF22, FOXE3, FRMD1, FSHR, GALR3, GAS8-AS1, GHRHR, GNAS, GNL3, GPATCH4, GPR12, GPR135, GPR137, GPR32, GRIP1, GTSE1, H2AP,
H2BC11, H4C4, H4C8, HCRT, HCRTR1, HEXA-AS1, HGFAC, HNRNPA3P1, HOXC13, HOXD12, HR44, HRH4, HTN3, IARS2, ICMT, IFNA5, JPT2, KCNH1, KHDC4, KIAA1654, KIF20A, KIF2C, KIR2DL4, KIR2DS1, KLHL35,
KMT2D, KRT35, KRT37, KRT38, KRT85, KRTAP5-9, LCAT, LGALS4, LILRA5, LINC00474, LINC02249, LOC100131825, LOC100506571, LPA, LPAL2, LPCAT3, LRIT1, LY6G6E, LYZL6, MADD, MAPK8IP1, MAPK8IP3, MC5R, MEIS2, MKS1,
MTMR10, MTNR1A, MYH15, MYO3A, NAA80, NADK, NCAPH, NCLN, NCR1, NECAB2, NEUROD2, NOVA2, NPAP1, NPHP4, NPY2R, NR0B2, NRL, NSUN7, NUDT7, NUP54, OPRL1, OPRM1, OR10H3, OR1F2P, OR1G1,
OR2F2, OR2J2, OR7A17, OR7E19P, OTUD7B, P2RY4, PARP1, PATZ1, PAX1, PCBP3, PCDHGA9, PCYT1B, PEX10, PHF10, PHLDB1, PIDD1, PKNOX1, PLAAT2, POFUT2, PPP1R2, PPY2P, PRDM9, PROZ, PSPN, PTGDR,
PTGER1, PTK2, PURG, PVT1, PYCR1, QPCTL, RAD51, RBM34, RBMY2FP, RGS12, RGSL1, RPL12, RPL21, RPL4, RPL41, RPL9, RPLP0, RPS3A, RPS6KA6, RPS7, RS1, RUVBL1, S100A5, S1PR2, SARDH,
SCCPDH, SDC1, SENP5, SETD4, SHH, SLC12A4, SLC18A3, SLC19A1, SLC1A4, SLC25A30, SLC30A4, SMG7-AS1, SMIM8, SNTG2, SOX14, SOX2, SPACA1, SPR, SSTR4, ST8SIA3, STMN3, STX2, SUGP1, SUPT20H, SYDE1,
TACR3, TAF1, TAF6L, TAS2R13, TAS2R16, TAS2R7, TBC1D29P, TBC1D30, TBL2, TDRD1, TFDP3, THPO, TIMM9, TLE1, TLE6, TLL1, TMEM238L, TMEM63A, TP53BP1, TRAIP, TRIM17, TROAP, TRPC7, TTK, TXNRD2,
UBAP2L, UBN1, UCP3, ULBP1, ULK4, UPK2, UPK3A, USP19, USP22, WRAP53, XCR1, XRCC3, YY2, ZBTB7A, ZC3H7B, ZNF197, ZNF205-AS1, ZNF440, ZNF480, ZNF550, ZNF613, ZNF639, ZNF668, ZNF749, ZNF839
